Screen: Increased/decreased drug resistance in hTERT-RPE1, Hydrogen Peroxide (H2O2) 15.0 µM
Species: Homo sapiens
Database: BioGRID ORCS
Description: KO of genes with a negative Z-score confers sensitivity to drug, KO of genes with a positive Z-score confers resistance to drug
Cells: hTERT-RPE1 (Retinal Pigment Epithelium Cell Line)
Setup: Drug Exposure, 18 Days, Hydrogen Peroxide (H2O2) 15.0 µM
Phenotype: response to chemicals
Library: TKOv2 (CRISPRn, knockout, Cas9)
Format: Pool, positive and negative selection
Genes scored: 17370
Analysis: DrugZ
Hit criterion: Score.1 (Z-score) < -3.0 OR Score.1 (Z-score) > 6.0
Study: Olivieri M (2020), PMID 32649862

Hits (37):
- PDCD10 (programmed cell death 10): Z-score -13
- CAB39 (calcium binding protein 39): Z-score -10.8
- FRYL (FRY like transcription coactivator): Z-score -10.7
- AHR (aryl hydrocarbon receptor): Z-score -6.63
- ATP8B1 (ATPase phospholipid transporting 8B1): Z-score -5.83
- TAOK1 (TAO kinase 1): Z-score -4.9
- CBFB (core-binding factor subunit beta): Z-score -4.49
- MYL5 (myosin light chain 5): Z-score -4.41
- UBA5 (ubiquitin like modifier activating enzyme 5): Z-score -4.1
- TRAF3 (TNF receptor associated factor 3): Z-score -4.1
- SECISBP2 (SECIS binding protein 2): Z-score -3.77
- NECTIN1 (nectin cell adhesion molecule 1): Z-score -3.69
- SERBP1 (SERPINE1 mRNA binding protein 1): Z-score -3.63
- GPX1 (glutathione peroxidase 1): Z-score -3.55
- SAMHD1 (SAM and HD domain containing deoxynucleoside triphosphate triphosphohydrolase 1): Z-score -3.55
- RGS7 (regulator of G protein signaling 7): Z-score -3.54
- VPS37C (VPS37C subunit of ESCRT-I): Z-score -3.54
- DDRGK1 (DDRGK domain containing 1): Z-score -3.54
- TMEM33 (transmembrane protein 33): Z-score -3.48
- OTUD5 (OTU deubiquitinase 5): Z-score -3.44
- ARNT (aryl hydrocarbon receptor nuclear translocator): Z-score -3.43
- PRDX6 (peroxiredoxin 6): Z-score -3.43
- LINC01559 (long independently transcribed non-coding RNA 1559): Z-score -3.43
- PRDX1 (peroxiredoxin 1): Z-score -3.42
- PTPN13 (protein tyrosine phosphatase non-receptor type 13): Z-score -3.36
- ADAM2 (ADAM metallopeptidase domain 2): Z-score -3.34
- PTPA (protein phosphatase 2 phosphatase activator): Z-score -3.33
- BMPR1A (bone morphogenetic protein receptor type 1A): Z-score -3.32
- ODC1 (ornithine decarboxylase 1): Z-score -3.32
- UBR5 (ubiquitin protein ligase E3 component n-recognin 5): Z-score -3.28
- ZNF317 (zinc finger protein 317): Z-score -3.27
- CNGB1 (cyclic nucleotide gated channel subunit beta 1): Z-score -3.2
- EMP2 (epithelial membrane protein 2): Z-score -3.15
- SCLY (selenocysteine lyase): Z-score -3.05
- MSTN (myostatin): Z-score -3.04
- PNMA5 (PNMA family member 5): Z-score -3.04
- CTXN2 (cortexin 2): Z-score -3.01
